# Dmd Deficiency mouse GSE1008 sample 1636

Organism: Mus musculus
Source: Enrichr library Gene Perturbations from GEO
Set type: genes differentially expressed after knockdown, knockout, mutation or overexpression of the named gene
Resource: http://www.ncbi.nlm.nih.gov/geo/

Up-regulated or higher (316):
2610042L04Rik, Actc1, Actg1, Adam5, Adh1, Adh7, Ahnak, Aldh1a1, Aldoa, Amot, Anapc5, Anxa1, Anxa11, Ap1s1, Apod, Apoe, App, Arf1, Arglu1, Arhgdia, Arl2bp, Arpc2, Atf5, Atp1a2, Atp5f1a,
Atp5pf, Atp6v0c, B2m, Bin1, C1qa, C1qc, C3, C4a, Capns1, Cav3, Cavin3, Ccl8, Ccnl2, Cd63, Cd74, Cd99, Cdc42, Cdc42se1, Cebpa, Cebpd, Chchd10, Chd4, Chrna1, Clip4, Cnn3,
Cog6, Col4a1, Cops9, Coq10a, Cox6a2, Cox7a1, Cox7b, Cpe, Cpne3, Crip1, Cryab, Cstb, Ctdsp2, Ctsd, Ctss, Cyb5r3, Cyth2, Dcn, Ddb1, Ddit4, Dhrs7, Dnaaf10, Dstn, Dusp1, Dynll1,
Dyrk1a, Ech1, Eef1a2, Eid1, Eif1, Elob, Elovl5, Emp1, Entpd4, Errfi1, Esd, Fbln2, Fbxo6, Flot1, Ftl1-ps2, Gabarapl1, Gadd45a, Gart, Gas1, Gbp2, Gbp3, Gcdh, Cycs, Gm10221, Gm11353,
Gnai3, Gpx3, Gsk3a, Gsn, Gstm1, Gsto1, Gstp1, Gys1, H19, H2-Aa, H2-D1, H2-K1, H2-K2, H2-Q7, H3f3b, Hadhb, Hba-a1, Hba-a2, Hbb-b1, Hdlbp, Hint1, Hmgn1, Hnrnpa2b1, Hsd17b11, Hsd3b7,
Hspb2, Hspg2, Ifitm3, Igf2, Igfbp6, Iigp1, Il11ra3, Inmt, Inpp5k, Inppl1, Islr, Itgb1, Itm2a, Itm2b, Itm2c, Jund, Klf4, Krt6a, Krt6b, Krtap5-1, Lamp1, Lancl1, Lgals1, Lgmn, LOC100504882,
LOC674800, Lum, Ly6c1, Ly6e, Lyz2, Macf1, Map1lc3a, Mcrip1, Mef2d, Mgp, Mgst1, Micos10, Midn, Mir686, Morf4l1, Mrps21, Mt2, Muc1, Myh3, Myh4, Myh7, Myh8, Myl2, Myl4, Myog,
Naca, Ndfip1, Ndufa5, Ndufa8, Ndufb10, Ndufb3, Ndufb9, Ndufc1, Ndufs5, Ndufs6, Ndufv1, Nipsnap2, Nnt, Nrap, P2rx6, Pcdhga10, Pcolce, Pdha1, Peg3, Pgam2, Pgk1, Pglyrp1, Phyh, Pitx2, Plet1,
Plk3, Pnpla2, Pold2, Ppia, Ppp1cb, Ppp2r5a, Pptc7, Prdx1, Prdx3, Prkar1a, Prp2, Psapl1, Ptgds, Ptms, Ptprn, Rabac1, Ramp1, Rbm3, Rela, Retreg1, Rhob, Rhoc, Rnase4, Rnf10, Rpl10,
Rpl10a, Rpl13, Rpl18, Rpl19, Rpl21, Rpl22l1, Rpl3, Rpl37, Rpl37a, Rpl5, Rpl6, Rpl7a, Rpl8, Rplp0, Rps10, Rps16-ps2, Rps18-ps6, Rps26, Rps27a, Rps27rt, Rps3a1, Rps4x, Rps5, Rps7, Rpsa-ps10,
Rsrp1, Ryr1, S100a11, S100a6, Scd2, Scn1b, Sec61g, Serinc3, Serpinb6a, Serping1, Sf3b6, Spp1, Sh3bgrl, Sidt2, Slc25a11, Slc39a4, Slc41a1, Slc4a3, Snrp1c-ps2, Snrpe, Snx3, Snx6, Sod1, Sprr1b, Sprr2g,
Sptssa, Sqstm1, Add1, Srsf5, Stim1, Sumo3, Surf4, Tgtp1, Timm17a, Tmem119, Tmem176b, Tmem205, Tmsb4x, Tnnc1, Tnni1, Tomm7, Tpi1, Trappc2l, Trmt1, Tspan7, Tspo, Tuba1a, Tuba1b, Tuba1c, Tubb6,
Txn2, Ubc, Ubl5, Ugt1a10, Unc119b, Uqcr10, Uqcr11, Uqcrb, Uqcrc1, Uqcrc2, Vcp, Wbp1, Wfs1, Zfp36l1, Zfp94, Zwint

Down-regulated or lower (284):
Poldip2, Ndufb8, Nr1d2, Pfn2, Pla2g12a, Ndufa7, Atl2, Hspd1, Egln1, Nek7, Grsf1, Ctnnb1, Dym, Rtn4, Xpr1, Bag3, Marchf5, Ndufv2, Rap1gap, Ddit3, Fhl1, Stoml2, Ank, Lpin1, Higd2a,
Igkj1, Eif4a2, Slc38a5, Rpl23a, Ndufab1, Cbfb, Rnf141, Cs, Cyc1, Skic8, Ldb3, Ssr3, Coq9, Gm12693, Mrpl51, Pdk4, Fabp3, Psmd6, Znhit1, Slc25a20, Psap, Fscn1, Etfdh, Actr2, Tmem126a,
Morf4l2, Coa3, Tmem223, Ncor1, Gapdh, Csde1, Ube2g1, Pum2, Rbm38, Oxt, Ndufa11, Mdh2, Zbtb16, Jtb, Slc25a17, Dnpep, Pdlim3, Usp2, Rpl36, Efna3, Dctn6, Atp5f1e, Tango2, Rpl41, Phkg1,
Acta1, Ndufa13, Tnnc2, Schip1, Banf1, Hsd17b10, Rps6, Myl1, Sdha, Gm15772, Twf2, Zfand5, GM19491, Plac9, Tnni2, Arfgap2, Alas1, Eno3, Dpf2, Rgs3, Myh1, Plbd1, Snrpd2, Csnk2b, Eif4ebp2,
Bckdhb, Hrc, Smyd1, Ldhb, Inpp4a, Gng5, Chmp4b, Sdhc, Mrps14, Sar1b, Tmem70, Psma5, Scx, Acsl1, Rae1, Tnks2, Eif3j1, Atp1a1, Dmd, Cox7a2, Psmc1, Exosc4, Mrps34, Spryd4, Lpl,
Ube2b, Ndufb5, Pgm2, Serpinh1, Atp5po, Hspa9, Lats2, Sdhb, Etfa, Hspa5, Psma4, Ugp2, C2cd2, Mapk14, Galnt2, Dnaja2, Ly6a, Igf2bp2, Erdr1x, Arl3, 2210016L21Rik, Nars1, BC023829, Ndufs1, Tuba8,
Ckb, Ddx1, Mrps7, Dynlt1a, Eci1, Txnrd1, Kpna3, Rraga, Timm13, Capza2, Acot13, Rps24, Arl6ip5, Ybx1, Rnaset2a, Pafah1b1, Cct7, Dynll2, Sft2d1, Fem1a, Tpm2, BC004004, Kif1c, Gstk1, Suclg2,
Eif2s3x, Rps23, Calm2, Tpm3, Myom2, Prpf19, Ltbp4, Adss1, Mlf1, Ptp4a1, Acyp2, Hgs, Golga4, Mrps31, Mbnl1, Ncbp2as2, Myl3, Tmem250, Tef, Hspa8, Pde4dip, Txnip, Cd164, Ca3, Ppm1a,
Park7, Pvalb, Ckm, Eef1a1, Glo1, Nfkbib, Phka1, Snrpb, Myoz1, Psmb7, Aco2, Svil, Hibadh, Srpra, Krtcap2, Hsp90ab1, Fh1, H2af-ps2, Nrep, Vbp1, Itsn1, Gpr50, Ndufa9, GM19558, Aimp2,
Ndufs3, Cox7c, Calm1, Rpl34, GM20341, Cited2, Rnf11, Laptm4a, Sypl1, Ppp1r3c, Mrpl18, Rhoq, Psme4, Bnip3, Saraf, Ran, Myom1, Iars1, Mstn, Zfp960, Zc3h14, Cox5b, Chpt1, Ociad1, Idh3a,
Pxmp2, Clip1, Atad1, Tmem109, Hk2, Cul3, Rps28, Cd24a, Tmem230, Gpi1, Ndufa6, Timm23, H2ac6, Rcan1, Ubb, Scd1, Eif3c, Fto, Bcl6, Mylk, Rab12, Atp5mk, Mrpl34, Amd2, Hspe1,
Tab2, Acaa2, Ptp4a3, Hbb-b2, BC026585, Bpgm, H2bc4, Ndufb7, Tob1

Study: GSE1008
